Organism: Homo sapiens
Source: Enrichr library HDSigDB Human 2021
Set type: gene signatures collected for Huntington's disease research
Resource: https://www.hdinhd.org/

Genes (112):
- MXRA7 (matrix remodeling associated 7)
- SLC7A2 (solute carrier family 7 member 2)
- CLU (clusterin)
- XKR4 (XK related 4)
- ZNF333 (zinc finger protein 333)
- BMP1 (bone morphogenetic protein 1)
- COL6A1 (collagen type VI alpha 1 chain)
- ODF2 (outer dense fiber of sperm tails 2)
- SIPA1L1 (signal induced proliferation associated 1 like 1)
- TBC1D22B (TBC1 domain family member 22B)
- PTPRN2 (protein tyrosine phosphatase receptor type N2)
- NTNG1 (netrin G1)
- SHFL (shiftless antiviral inhibitor of ribosomal frameshifting)
- MMP12 (matrix metallopeptidase 12)
- GALR1 (galanin receptor 1)
- FMOD (fibromodulin)
- SEMA3A (semaphorin 3A)
- LIMD2 (LIM domain containing 2)
- CSF1R (colony stimulating factor 1 receptor)
- ADGRG1 (adhesion G protein-coupled receptor G1)
- SLITRK3 (SLIT and NTRK like family member 3)
- ANKRD45 (ankyrin repeat domain 45)
- VWA7 (von Willebrand factor A domain containing 7)
- MPEG1 (macrophage expressed 1)
- CBLN1 (cerebellin 1 precursor)
- EIF2AK2 (eukaryotic translation initiation factor 2 alpha kinase 2)
- LENG8 (leukocyte receptor cluster member 8)
- PRG4 (proteoglycan 4)
- COCH (cochlin)
- PADI2 (peptidyl arginine deiminase 2)
- MTCL2 (microtubule crosslinking factor 2)
- ZNF136 (zinc finger protein 136)
- C4A (complement C4A (Chido/Rodgers blood group))
- MCAM (melanoma cell adhesion molecule)
- GJB2 (gap junction protein beta 2)
- TPRKB (TP53RK binding protein)
- C1QA (complement C1q A chain)
- CX3CR1 (C-X3-C motif chemokine receptor 1)
- LGI3 (leucine rich repeat LGI family member 3)
- CASP3 (caspase 3)
- RYR2 (ryanodine receptor 2)
- CIRBP (cold inducible RNA binding protein)
- ITGAX (integrin subunit alpha X)
- MEG3 (maternally expressed 3)
- TENM2 (teneurin transmembrane protein 2)
- TNFRSF12A (TNF receptor superfamily member 12A)
- APOE (apolipoprotein E)
- SLC6A20 (solute carrier family 6 member 20)
- BMF (Bcl2 modifying factor)
- CCDC120 (coiled-coil domain containing 120)
- FGFR1 (fibroblast growth factor receptor 1)
- UNC5B (unc-5 netrin receptor B)
- TYRO3 (TYRO3 protein tyrosine kinase)
- GPRIN3 (GPRIN family member 3)
- MRC1 (mannose receptor C-type 1)
- GFAP (glial fibrillary acidic protein)
- ATP1A2 (ATPase Na+/K+ transporting subunit alpha 2)
- NRG1 (neuregulin 1)
- VARS1 (valyl-tRNA synthetase 1)
- CREB5 (cAMP responsive element binding protein 5)
- PDE1C (phosphodiesterase 1C)
- CCDC3 (coiled-coil domain containing 3)
- MMD2 (monocyte to macrophage differentiation associated 2)
- POLR2A (RNA polymerase II subunit A)
- CEMIP (cell migration inducing hyaluronidase 1)
- PCDH7 (protocadherin 7)
- GALNT15 (polypeptide N-acetylgalactosaminyltransferase 15)
- PTPRN (protein tyrosine phosphatase receptor type N)
- SREBF1 (sterol regulatory element binding transcription factor 1)
- LRRN1 (leucine rich repeat neuronal 1)
- HRK (harakiri, BCL2 interacting protein)
- NTSR2 (neurotensin receptor 2)
- COL6A2 (collagen type VI alpha 2 chain)
- NOL3 (nucleolar protein 3)
- EXT1 (exostosin glycosyltransferase 1)
- SLC7A11 (solute carrier family 7 member 11)
- NNAT (neuronatin)
- APOD (apolipoprotein D)
- ABCA1 (ATP binding cassette subfamily A member 1)
- COLEC10 (collectin subfamily member 10)
- ATP8B2 (ATPase phospholipid transporting 8B2)
- BACH2 (BACH transcriptional regulator 2)
- ITM2C (integral membrane protein 2C)
- GPRASP1 (G protein-coupled receptor associated sorting protein 1)
- KCNQ3 (potassium voltage-gated channel subfamily Q member 3)
- DEFB136 (defensin beta 136)
- AGT (angiotensinogen)
- PLA2G7 (phospholipase A2 group VII)
- JARID2 (jumonji and AT-rich interaction domain containing 2)
- BAHCC1 (BAH domain and coiled-coil containing 1)
- PAPPA (pappalysin 1)
- LHFPL2 (LHFPL tetraspan subfamily member 2)
- ISOC1 (isochorismatase domain containing 1)
- ZNF512B (zinc finger protein 512B)
- CCN3 (cellular communication network factor 3)
- GJA1 (gap junction protein alpha 1)
- C4B (complement C4B (Chido/Rodgers blood group))
- ADAMTS18 (ADAM metallopeptidase with thrombospondin type 1 motif 18)
- ITPKB (inositol-trisphosphate 3-kinase B)
- BCAN (brevican)
- C4B_2 (complement component 4B (Chido/Rodgers blood group), copy 2)
- MAP3K20 (mitogen-activated protein kinase kinase kinase 20)
- C1QC (complement C1q C chain)
- THSD4 (thrombospondin type 1 domain containing 4)
- SLC6A5 (solute carrier family 6 member 5)
- CDON (cell adhesion associated, oncogene regulated)
- MTURN (maturin, neural progenitor differentiation regulator homolog)
- RYR3 (ryanodine receptor 3)
- SYTL2 (synaptotagmin like 2)
- ABCA8 (ATP binding cassette subfamily A member 8)
- SLC17A8 (solute carrier family 17 member 8)
- SNED1 (sushi, nidogen and EGF like domains 1)

Gene set: Genes Up-Regulated In Cerebellum Of 5 Week Old ATXN1[82Q] Vs WT GSE122099
Study: GSE122099
